LJP006 HME1 24H-selumetinib-1.11
Homo sapiens, Enrichr library LINCS L1000 Chem Pert

Set type: genes differentially expressed after treatment with a drug or compound
Resource: https://clue.io/

Up-regulated or higher (126):
ABHD4, ACTA2, ADAMTS5, ADCY9, ALDH1A1, ALDH3A1, ANGPT1, AOPEP, ARID5B, ASS1, ATP1B1, BLVRB, BST2, C1R, C1S, C6orf62, CAVIN1, CCDC92, CD24, CDH3, CDKN1C, CES2, COL1A1, COL1A2, COL3A1,
CREG1, CRIP1, CRISPLD2, CRYAB, CXCL12, CXCL2, CYB5A, CYP51A1, DAPK1, DCN, DEPTOR, DSC2, DSP, DSTN, EFHD1, EPHX1, ERBB2, FADS1, FADS3, FAS, FBN2, FOLR1, FZD7, GADD45B, GAS1,
GBP1, GPNMB, GRN, HLA-A, HLA-B, HLA-C, HLA-E, HLA-F, HMOX1, HOPX, HSPB1, HSPB7, HSPB8, IDH2, IFI27, IFITM1, IGFBP3, IL32, IMPA2, ISG15, KRT18, LITAF, LMCD1, LUM, MAP7,
MARCHF6, MFAP5, MFGE8, MX1, MYL9, NFKBIA, NPR3, NUPR1, NYNRIN, OLFML2A, OSR2, P4HA2, PALLD, PAPSS2, PBXIP1, PDCD4, PDGFC, PDGFD, PLA2G2A, PLCB4, PRDX2, PSMB8, PSMB9, RABAC1, RETREG1,
RHOB, S100A10, SAMD4A, SDC2, SELENOP, SERPING1, SLC27A2, SMPDL3A, SOD2, TAGLN, TAGLN2, TAP1, TIMP3, TLE1, TMEM255A, TNNC1, TPD52, TPD52L1, TPM1, TPM2, TRIM16, TSC22D3, TUBB2A, VAMP8, XIST,
ZSCAN18

Down-regulated or lower (79):
IL1R2, IGF2BP3, KDM5D, SOX9, MMP1, IGFBP1, CLEC2B, IL13RA2, SRPX, ALOX5AP, ETV5, DUSP2, EGR1, CEP170, RHOF, LIF, DNMBP, PRKDC, CSGALNACT1, HK2, RAC2, IER3, AREG, CAMK2N1, AIM2,
MECOM, CST7, COPS7A, MAP4K4, SRPK1, NOP2, DUSP4, SPRY4, CCND1, FGG, SCGB2A1, RPS4Y1, ARL4C, STC1, PHLDA1, TSPAN8, CLEC5A, SH2B3, RGS4, BCHE, SPRY2, FOSL1, PLAT, SERPINA1, CD320,
NAV3, DKK1, HMGA1, SMAGP, MLPH, TCN1, DDX3Y, TFPI2, EMP1, SORL1, STX1A, NT5E, SRGN, F2RL1, ENC1, ASRGL1, ETV1, SLC20A1, DUSP6, GEM, STEAP1, PDE4B, PMAIP1, CEACAM1, HMGA2,
LPXN, COL13A1, G0S2, TM4SF1
